# DERL2

Organism: Homo sapiens
Source: CM4AI KOLF21J CRISPRi Gene Perturbation Atlas, Harmonizome

Up-regulated genes (490):
SRRM5, LCP2, MMP14, ZNF365, RIN2, CLMN, TMT1B, HTR1D, IKBKE, ASXL1, HACD4, ARHGAP9, RARB, SLITRK5, CHIT1, SMPD3, PROKR2, SBK2, RNF115, SMARCA2, ATP10D, TPH2, PAN3, ZNF703, NIPAL3,
ZNF34, TEP1, BBOX1, MAPK8IP2, GPSM1, ZFP42, POU2F3, SCMH1, HEMK1, SPMIP2, WHAMM, TMEM102, MAGEE1, PRKCE, RNF145, TMEM165, FYB2, VCPKMT, KCTD4, TAF1B, APOBEC3B, PEX11G, PGGHG, EEF1AKMT2, ZNF800,
SLC43A1, CISD2, PDGFB, ATP2A3, TMCO6, SERF1B, TRPC3, KIR3DL2, MDM2, ZC2HC1C, DDIT3, EXO1, HLCS, EFNA3, PWP1, ZNF605, KCNG2, NR3C1, CLGN, RASA4B, TIGD1, ALOX5, POU6F1, CLEC11A, TMEM45B,
SLC6A17, RAB43, VPS13D, F12, EIF3H, PPP1CB, TMEM151B, GALC, FGF8, ARL4D, SPAG17, DLEC1, IL18BP, REC8, AMY2B, C2, MARVELD3, MPP1, GABRB3, HARBI1, OPN1SW, CWC22, NCAM1, EFR3A, ZEB1,
ERVW-1, MTERF2, CNGA1, HDAC10, PILRA, CHST3, ACAD10, MTNR1A, NR5A2, TMEM196, LDHD, WASHC1, SYTL5, CAMK1, PM20D1, PIGH, SPON1, PROCA1, RASD2, CFAP91, ANGPTL1, DNAJB11, ST8SIA1, HIP1R, COX15,
COPS2, SLC22A4, ANKRD49, DOLK, GBA1, CYTL1, PIGB, AKR1C1, SIRT2, AQP7B, MEF2D, STAT4, ATP23, LLGL1, ZNF792, CCDC60, EEF1AKMT3, C10orf90, RHOB, LTBP2, EML5, ZIM3, NFE2L1, PIP5K1B, CPXM1,
APOBEC3H, FRAT1, SETD7, RIMBP2, RPRM, ETNPPL, SIK1, JAKMIP3, TEKT3, CSMD3, ZNF230, NKX3-1, SPARCL1, MMP26, MOB3A, PLPPR4, GNG8, LEFTY2, H4C11, AHCTF1, TRAPPC10, EPDR1, KLRB1, RBBP7, UNC5A,
BRF2, TNFSF11, CUL7, PUS10, PODNL1, AKT1S1, GTF2A1L, ACAP3, H3C4, SLC2A2, LPAR6, APBA3, ZNF888, RTN4RL2, PPARG, TMCC2, ADCY7, MGARP, B4GALNT1, TBC1D12, UNC5C, LIN7B, NTNG2, LRIG1, CKMT2,
CRYGN, MUSTN1, TOP3B, PATJ, FAM167A, FIZ1, DCDC2, DNAH2, BRME1, RPP14, H4C4, CRY2, CES3, CD177, POLN, NPIPA5, LAMP5, FHIP1B, CILP2, SLC26A11, RAPH1, FTCD, PCDHB9, ATF7IP, GPRC6A,
TLL2, EDNRB, DCC, ATP8B4, TRIM66, ESRP2, LSG1, FAHD2A, C1QTNF7, ANKDD1B, SLC24A1, SNAP25, ZNF613, PLA2G10, C11orf86, CCDC38, PCDHB14, PORCN, ATP6V1G2, DISP2, RHBDF2, ADAMTS2, CALR, CDH8, BATF3,
NABP1, PHOSPHO2, ASAP2, EID1, HNRNPAB, KIAA0408, ERMAP, KCTD21, GCK, LDLRAD4, ZNF236, EMSY, COL12A1, STOML1, CCDC102A, GNG4, YOD1, TTC36, IMPG2, SLC25A40, CHRNB3, VSTM2L, RTP1, ABCB9, ALDH1A2,
GGT1, PDE4A, TRMT9B, MAMSTR, ADI1, TAS2R20, ZIK1, HAPLN1, TMEM94, AGFG2, ZNF487, STAG1, ANKRD42, NPHP1, DLC1, ZNF497, ASB6, SHC2, FLACC1, SCD, EFHB, BTN3A3, POF1B, CYB561D1, LIMCH1,
CCDC106, IRS2, PTPN18, KLK5, XKR6, AVEN, F3, ABCF1, ZC3H12A, DTX3, ZNF300, TRIM73, SLC49A3, VPS37C, RHBG, ARIH1, ZFP69, C6orf52, CCDC25, NADSYN1, CA13, SEMA6D, LAMA4, CNNM2, SDF4,
RITA1, DOK2, SH3RF3, RUNX1, PVALEF, CAMKV, KCNH2, HS3ST2, DEF6, LYSMD2, PLXDC1, DOK1, MEIS2, POU5F2, EMP1, CYRIA, KIAA0319, LYN, DDX47, PLEKHG4, CHRNB4, ZNF782, TP53INP2, GRID1, CNOT10,
ARHGAP32, TMEM221, RASGEF1B, DENND1C, NPIPA9, DPP7, BCAM, PUM2, TUBB4A, ABHD5, MSI2, DUSP14, ZNF691, BTG2, MRO, NUDT4B, F8, PABPC4L, PDGFRB, PEAR1, ARHGAP45, TRIM17, FSTL5, STC2, DICER1,
KAZN, SLC5A5, PTPRO, SPATA1, CRPPA, ADORA1, PLXNB2, SVOP, CLPTM1L, THBS2, SLC25A5, PRIM2, SMIM47, UBAC2, RBM34, FOXN4, ZBTB7C, UFSP1, SLC4A10, KCNH4, ACACA, SMIM1, S100G, HSD17B2, PCDHGA7,
LPP, IRF1, BET1, ZNF473, FKBP6, VMAC, SORCS2, CCDC121, LYPD1, CACNB1, DNASE1L1, CDH23, AOX1, GRAMD2A, BICDL1, MYBPC2, GABRA2, DDX60, YWHAG, B3GALT5, SARDH, KTI12, ZNF746, ADGRE5, TRIM59,
ETFA, CHD1, MAN1A1, TRAK1, SH2D2A, VPS26B, KLF12, SLC16A14, SLC38A5, MRPL44, GOLT1A, CTRL, CATSPERT, COA7, INPP5J, SRGAP2B, INHBE, B4GALT7, PARG, CASZ1, CSPG4, TENM4, CLCNKA, ADAMTS15, PCDHA10,
HINT3, NIPSNAP3A, RXRB, CCL5, ZC3H12B, ZNF699, CCL28, SLC2A8, MTFR2, SH3RF2, MBOAT1, CCDC39, S100PBP, RELN, ARPP19, PCSK1N, GSDMD, PLEKHA5, TRPM1, AATF, GKAP1, ZNF439, TXK, CDON, APOBEC3F,
ATXN7L2, GRPR, RAPSN, CARD10, SLC45A1, CEP170B, PCDHB4, TNMD, FABP9, GATAD2B, REV1, REV3L, ARRDC3, LRRC75B, TMPRSS2
